Gene set: CPC006 VCAP 24H-sirolimus-10.0
Species: Homo sapiens
Database: Enrichr library LINCS L1000 Chem Pert
Set type: genes differentially expressed after treatment with a drug or compound
Resource: https://clue.io/

Up-regulated or higher (19):
AKT1, AASS, ADAM11, ING1, CD80, MYLK, AGPAT2, SPACA9, ACKR4, NR4A3, HTRA2, DMRT1, PNOC, PPFIBP2, CDKN2D, TCEA2, INF2, GGCX, CCNA2

Down-regulated or lower (15):
AP2S1, AP3S2, ASPN, ATRX, BECN1, BMP1, CALR, CAPRIN1, CCDC81, CLTCL1, F11R, GABRG2, KEAP1, TP53BP2, ZNF79
